Set: AC-51-PY60_1uM
Species: Homo sapiens
Database: Harmonizome dataset NIBR DRUG-seq U2OS MoA Box Gene Expression Profiles
Description: Dose=1uM, 4-methyl-N-(5-phenyl-1,3,4-thiadiazol-2-yl)benzenesulfonamide, Kynurenine 3-Monooxygenase Inhibitors targeting KMO (Novartis, 3797233)
Link: https://pubchem.ncbi.nlm.nih.gov/compound/3797233
Set type: drug perturbation
Association: gene-drug perturbation associations by differential expression of gene following drug perturbation
Measurement: gene expression by RNA-seq

Increased expression (5):
RHOG, C6orf58, ACOT7, PEF1, MT1B

Decreased expression (15):
- RPS17 (ribosomal protein S17)
- KLHL7 (kelch like family member 7)
- SAC3D1 (SAC3 domain containing 1)
- RRM1 (ribonucleotide reductase catalytic subunit M1)
- KIFC2 (kinesin family member C2)
- C6orf62 (chromosome 6 open reading frame 62)
- BICD2 (BICD cargo adaptor 2)
- TMA16 (translation machinery associated 16 homolog)
- POLR2M (RNA polymerase II subunit M)
- CDK14 (cyclin dependent kinase 14)
- CRTC3 (CREB regulated transcription coactivator 3)
- NPPB (natriuretic peptide B)
- ZNF395 (zinc finger protein 395)
- SUMF1 (sulfatase modifying factor 1)
- SGO2 (shugoshin 2)
